CPC011 PC3 24H-BRD-K20168484-10.0
Homo sapiens, Enrichr library LINCS L1000 Chem Pert

Set type: genes differentially expressed after treatment with a drug or compound
Resource: https://clue.io/

Up-regulated or higher (41):
- ACKR4 (atypical chemokine receptor 4)
- ACTG1 (actin gamma 1)
- ADCY2 (adenylate cyclase 2)
- ADH5 (alcohol dehydrogenase 5 (class III), chi polypeptide)
- AFF1 (ALF transcription elongation factor 1)
- ANP32A (acidic nuclear phosphoprotein 32 family member A)
- AP1M2 (adaptor related protein complex 1 subunit mu 2)
- ASRGL1 (asparaginase and isoaspartyl peptidase 1)
- ATF1 (activating transcription factor 1)
- ATP13A1 (ATPase 13A1)
- B9D2 (B9 domain containing 2)
- BTF3P11 (basic transcription factor 3 pseudogene 11)
- C2CD5 (C2 calcium dependent domain containing 5)
- CBFA2T2 (CBFA2/RUNX1 partner transcriptional co-repressor 2)
- CBLL1 (Cbl proto-oncogene like 1)
- CDC14A (cell division cycle 14A)
- CDH3 (cadherin 3)
- CDHR1 (cadherin related family member 1)
- DNAH9 (dynein axonemal heavy chain 9)
- DYNC2LI1 (dynein cytoplasmic 2 light intermediate chain 1)
- EPOR (erythropoietin receptor)
- FBXO9 (F-box protein 9)
- GMNN (geminin DNA replication inhibitor)
- GRID2 (glutamate ionotropic receptor delta type subunit 2)
- HNRNPH3 (heterogeneous nuclear ribonucleoprotein H3)
- JUN (Jun proto-oncogene, AP-1 transcription factor subunit)
- KLHL26 (kelch like family member 26)
- KRT12 (keratin 12)
- MAIP1 (matrix AAA peptidase interacting protein 1)
- P2RY14 (purinergic receptor P2Y14)
- P2RY2 (purinergic receptor P2Y2)
- PCDH7 (protocadherin 7)
- PPFIBP1 (PPFIB scaffold protein 1)
- PTK2B (protein tyrosine kinase 2 beta)
- PTPRC (protein tyrosine phosphatase receptor type C)
- RBCK1 (RANBP2-type and C3HC4-type zinc finger containing 1)
- RBM15B (RNA binding motif protein 15B)
- SEC22B (SEC22 homolog B, vesicle trafficking protein)
- SLC27A3 (solute carrier family 27 member 3)
- SLC5A6 (solute carrier family 5 member 6)
- SNCA (synuclein alpha)

Down-regulated or lower (14):
HBB, GRN, IFNA2, SNHG20, HESX1, LHX1, DLGAP1, ATXN7L1, BLOC1S1, ISL1, BAZ2A, ADRA1A, ARHGAP33, PTPRCAP
